Gene set: Esmolol (hydrochloride)_NCI-H661
Species: Homo sapiens
Database: Harmonizome dataset Tahoe Therapeutics Tahoe 100M Perturbation Atlas
Description: Esmolol (hydrochloride) perturbation in NCI-H661 cell line (Tahoe Therapeutics)
Set type: drug perturbation
Association: gene-drug perturbation associations by differential expression of gene following drug perturbation
Measurement: gene expression by RNA-seq

Increased expression (100):
- COL5A2 (collagen type V alpha 2 chain)
- PCLO (piccolo presynaptic cytomatrix protein)
- MKI67 (marker of proliferation Ki-67)
- ZNF292 (zinc finger protein 292)
- TENM3 (teneurin transmembrane protein 3)
- UACA (uveal autoantigen with coiled-coil domains and ankyrin repeats)
- PEG10 (paternally expressed 10)
- METAP2 (methionyl aminopeptidase 2)
- PDGFC (platelet derived growth factor C)
- HSP90AB1 (heat shock protein 90 alpha family class B member 1)
- DST (dystonin)
- PABPC1 (poly(A) binding protein cytoplasmic 1)
- CABLES1 (Cdk5 and Abl enzyme substrate 1)
- CENPF (centromere protein F)
- ZNF608 (zinc finger protein 608)
- CENPE (centromere protein E)
- ZFAND3 (zinc finger AN1-type containing 3)
- CDH10 (cadherin 10)
- DOCK5 (dedicator of cytokinesis 5)
- H1-0 (H1.0 linker histone)
- ARHGAP15 (Rho GTPase activating protein 15)
- G2E3 (G2/M-phase specific E3 ubiquitin protein ligase)
- SHROOM3 (shroom family member 3)
- SORBS2 (sorbin and SH3 domain containing 2)
- CDH6 (cadherin 6)
- GPC3 (glypican 3)
- UTRN (utrophin)
- SYT1 (synaptotagmin 1)
- AKAP9 (A-kinase anchoring protein 9)
- ADGRV1 (adhesion G protein-coupled receptor V1)
- PRR16 (proline rich 16)
- SEMA3C (semaphorin 3C)
- TOP2A (DNA topoisomerase II alpha)
- ANKRD33B (ankyrin repeat domain 33B)
- CKAP2 (cytoskeleton associated protein 2)
- RALGAPA1 (Ral GTPase activating protein catalytic subunit alpha 1)
- PRKDC (protein kinase, DNA-activated, catalytic subunit)
- DDAH1 (dimethylarginine dimethylaminohydrolase 1)
- ANKRD12 (ankyrin repeat domain 12)
- SOX5 (SRY-box transcription factor 5)
- PRRC2A (proline rich coiled-coil 2A)
- SMC4 (structural maintenance of chromosomes 4)
- ATP5F1B (ATP synthase F1 subunit beta)
- PPP3CA (protein phosphatase 3 catalytic subunit alpha)
- FIGN (fidgetin, microtubule severing factor)
- SGO2 (shugoshin 2)
- TRPS1 (transcriptional repressor GATA binding 1)
- SET (SET nuclear proto-oncogene)
- CDH19 (cadherin 19)
- VAPA (VAMP associated protein A)
- HCN1 (hyperpolarization activated cyclic nucleotide gated potassium channel 1)
- USP3 (ubiquitin specific peptidase 3)
- SUPT5H (SPT5 homolog, DSIF elongation factor subunit)
- PGPEP1L (pyroglutamyl-peptidase I like)
- PPFIBP1 (PPFIB scaffold protein 1)
- DLGAP5 (DLG associated protein 5)
- RAD21 (RAD21 cohesin complex component)
- SP3 (Sp3 transcription factor)
- ZC3H12B (zinc finger CCCH-type containing 12B)
- NCKAP1 (NCK associated protein 1)
- POLR2B (RNA polymerase II subunit B)
- DPYD (dihydropyrimidine dehydrogenase)
- BLTP1 (bridge-like lipid transfer protein family member 1)
- IQGAP1 (IQ motif containing GTPase activating protein 1)
- KIF1B (kinesin family member 1B)
- MIER1 (MIER1 transcriptional regulator)
- SRRM2 (serine/arginine repetitive matrix 2)
- PLEKHG1 (pleckstrin homology and RhoGEF domain containing G1)
- FLNA (filamin A)
- RPL3 (ribosomal protein L3)
- CCNA2 (cyclin A2)
- CKAP5 (cytoskeleton associated protein 5)
- MKLN1 (muskelin 1)
- PRPF8 (pre-mRNA processing factor 8)
- RAD23B (RAD23 nucleotide excision repair protein B)
- DYNC2H1 (dynein cytoplasmic 2 heavy chain 1)
- SMARCA1 (SNF2 related chromatin remodeling ATPase 1)
- MPG (N-methylpurine DNA glycosylase)
- LRMDA (leucine rich melanocyte differentiation associated)
- RNF13 (ring finger protein 13)
- KIF5B (kinesin family member 5B)
- HP1BP3 (heterochromatin protein 1 binding protein 3)
- RUNX1T1 (RUNX1 partner transcriptional co-repressor 1)
- CSDE1 (cold shock domain containing E1)
- PROS1 (protein S)
- TAB2 (TGF-beta activated kinase 1 (MAP3K7) binding protein 2)
- KIF4A (kinesin family member 4A)
- CRISPLD1 (cysteine rich secretory protein LCCL domain containing 1)
- FOXP2 (forkhead box P2)
- CDC50A (cell division cycle 50 P4-ATPase accessory subunit A)
- MIS18BP1 (MIS18 binding protein 1)
- PCDH18 (protocadherin 18)
- AURKA (aurora kinase A)
- KLF7 (KLF transcription factor 7)
- TCEA1 (transcription elongation factor A1)
- PNISR (PNN interacting serine and arginine rich protein)
- DAG1 (dystroglycan 1)
- ALDH1A1 (aldehyde dehydrogenase 1 family member A1)
- PAPOLA (poly(A) polymerase alpha)
- CPSF6 (cleavage and polyadenylation specific factor 6)

Decreased expression (100):
HSPA5 TMSB10 PTMA RPS6 IMMP2L COL3A1 TPT1 RPS8 RPL23 RPS16 WSB1 RPL35A ZC3HAV1 MDK COL1A2 MARCKS COL11A1 HDAC9 GAPDH IRF2BP2 PCDH9 RPS13 RPL37A UPP1 RPS21
RAB1A ADGRL2 SFRP4 DYRK1A CADM2 P4HA1 TTC28 ISG15 HSPD1 KDM3A CALR RPLP2 NRG1 SMG1 RPS19 SREBF2 NHSL1 SOX2 CTNNA3 FUS ERO1A HSP90B1 RPL34 SRPK2 STAG2
CHD1 FNDC3B BMPR2 SPAG9 VIM RPL31 ESYT2 PARD3B RPL36 RPL7A UBE3C RSF1 PTGES3 UBE2K NDRG1 RPL32 MYL12B HS6ST2 RPS25 ACTG1 ROBO1 CDH4 B4GALT5 TFPI2 RPS27A
MYO10 CAMTA1 APOE TFRC FTL RPL36A ZCCHC7 NXN CAP1 RSL1D1 SSH2 CHD7 KDM2A NAV3 DDIT4 IGF2BP2 TARS1 HNRNPR ZFP36L1 TMEM135 NOP58 ATXN2 PA2G4 RPS11 ATP9A
